Gene set: Belumosudil (mesylate)_NCI-H23
Species: Homo sapiens
Database: Harmonizome dataset Tahoe Therapeutics Tahoe 100M Perturbation Atlas
Description: Belumosudil (mesylate) perturbation in NCI-H23 cell line (Tahoe Therapeutics)
Set type: drug perturbation
Association: gene-drug perturbation associations by differential expression of gene following drug perturbation
Measurement: gene expression by RNA-seq

Increased expression (100):
- AKAP12 (A-kinase anchoring protein 12)
- ITPR2 (inositol 1,4,5-trisphosphate receptor type 2)
- THSD4 (thrombospondin type 1 domain containing 4)
- OSMR (oncostatin M receptor)
- GAPDH (glyceraldehyde-3-phosphate dehydrogenase)
- PDE4D (phosphodiesterase 4D)
- HERC4 (HECT and RLD domain containing E3 ubiquitin protein ligase 4)
- PDE10A (phosphodiesterase 10A)
- EIF4G3 (eukaryotic translation initiation factor 4 gamma 3)
- VCL (vinculin)
- TANC2 (tetratricopeptide repeat, ankyrin repeat and coiled-coil containing 2)
- MCL1 (MCL1 apoptosis regulator, BCL2 family member)
- ZSWIM6 (zinc finger SWIM-type containing 6)
- DOCK5 (dedicator of cytokinesis 5)
- SEMA3C (semaphorin 3C)
- RPL4 (ribosomal protein L4)
- CSGALNACT1 (chondroitin sulfate N-acetylgalactosaminyltransferase 1)
- RAB7A (RAB7A, member RAS oncogene family)
- NCOA7 (nuclear receptor coactivator 7)
- HMGA2 (high mobility group AT-hook 2)
- VMP1 (vacuole membrane protein 1)
- TAS2R14 (taste 2 receptor member 14)
- EGR1 (early growth response 1)
- LOC102724023 (glutamine amidotransferase class 1 domain containing 3B)
- PITPNC1 (phosphatidylinositol transfer protein cytoplasmic 1)
- YBX3 (Y-box binding protein 3)
- FNDC3B (fibronectin type III domain containing 3B)
- INTS6 (integrator complex subunit 6)
- PRH1 (proline rich protein HaeIII subfamily 1)
- AHNAK (AHNAK nucleoprotein)
- FMNL2 (formin like 2)
- PARP14 (poly(ADP-ribose) polymerase family member 14)
- IGF1R (insulin like growth factor 1 receptor)
- AEBP2 (AE binding protein 2)
- WNT2B (Wnt family member 2B)
- SCD (stearoyl-CoA desaturase)
- PDLIM5 (PDZ and LIM domain 5)
- ATXN1 (ataxin 1)
- IFI6 (interferon alpha inducible protein 6)
- RNF213 (ring finger protein 213)
- WWOX (WW domain containing oxidoreductase)
- HIVEP2 (HIVEP zinc finger 2)
- PMEPA1 (prostate transmembrane protein, androgen induced 1)
- PHLDB2 (pleckstrin homology like domain family B member 2)
- SHANK2 (SH3 and multiple ankyrin repeat domains 2)
- MDGA2 (MAM domain containing glycosylphosphatidylinositol anchor 2)
- IMMP2L (inner mitochondrial membrane peptidase subunit 2)
- H1-0 (H1.0 linker histone)
- UBC (ubiquitin C)
- AFF3 (ALF transcription elongation factor 3)
- SMAD3 (SMAD family member 3)
- RIMS2 (regulating synaptic membrane exocytosis 2)
- ATP11A (ATPase phospholipid transporting 11A)
- MCTP1 (multiple C2 and transmembrane domain containing 1)
- SNAP25 (synaptosome associated protein 25)
- STC1 (stanniocalcin 1)
- EML4 (EMAP like 4)
- GNB1 (G protein subunit beta 1)
- ATG7 (autophagy related 7)
- VCP (valosin containing protein)
- MTHFD1L (methylenetetrahydrofolate dehydrogenase (NADP+ dependent) 1 like)
- MAP3K20 (mitogen-activated protein kinase kinase kinase 20)
- RABGAP1L (RAB GTPase activating protein 1 like)
- SMURF2 (SMAD specific E3 ubiquitin protein ligase 2)
- PTPRN2 (protein tyrosine phosphatase receptor type N2)
- DSCAM (DS cell adhesion molecule)
- GRAMD1B (GRAM domain containing 1B)
- LPP (LIM domain containing preferred translocation partner in lipoma)
- ADARB2 (adenosine deaminase RNA specific B2 (inactive))
- ACTG1 (actin gamma 1)
- ANKS1B (ankyrin repeat and sterile alpha motif domain containing 1B)
- KCNMA1 (potassium calcium-activated channel subfamily M alpha 1)
- BICD1 (BICD cargo adaptor 1)
- HDAC4 (histone deacetylase 4)
- NR4A3 (nuclear receptor subfamily 4 group A member 3)
- HOMER1 (homer scaffold protein 1)
- ARB2A (ARB2 cotranscriptional regulator A)
- SVIL (supervillin)
- BMP5 (bone morphogenetic protein 5)
- EXOC4 (exocyst complex component 4)
- DENND5B (DENN domain containing 5B)
- NHS (NHS actin remodeling regulator)
- EPC2 (enhancer of polycomb 2)
- TFPI (tissue factor pathway inhibitor)
- TPM4 (tropomyosin 4)
- DIAPH2 (diaphanous related formin 2)
- EXT1 (exostosin glycosyltransferase 1)
- ELL2 (elongation factor for RNA polymerase II 2)
- MBD5 (methyl-CpG binding domain protein 5)
- PNPT1 (polyribonucleotide nucleotidyltransferase 1)
- ITGB1 (integrin subunit beta 1)
- FOS (Fos proto-oncogene, AP-1 transcription factor subunit)
- ATP1B3 (ATPase Na+/K+ transporting subunit beta 3)
- JUN (Jun proto-oncogene, AP-1 transcription factor subunit)
- NEK10 (NIMA related kinase 10)
- TRMT11 (tRNA methyltransferase 11)
- PLSCR1 (phospholipid scramblase 1)
- MAP7 (microtubule associated protein 7)
- ITGA2 (integrin subunit alpha 2)
- ZNFX1 (zinc finger NFX1-type containing 1)

Decreased expression (100):
TFPI2 PABPC1 TXNRD1 SLC2A3 HSP90B1 XPO1 RTN4 CALM2 NIPBL TOP2A KTN1 PHIP NPM1 BBX TPI1 HNRNPU HSPA5 GOLGA4 PPP2R5E KDM2A ACTR2 RB1CC1 CAPZA1 MYL12B KDM3A
PPFIA1 PTMA KIF5B RPL37A PCBP2 OGA RPS12 EIF1 NCAPD2 MKI67 IGF2BP3 RAB6A WSB1 WNK1 ZNF292 RPS29 PPME1 SMC4 NUCKS1 RPL12 ARID2 CEP192 RICTOR CLTC TAX1BP1
PCNX1 HNRNPA2B1 ZFAND3 PRRC2C EEF2 CENPF SEPTIN7 TMSB10 SRPK1 RPL26 RPS3 MNAT1 ANKRD12 PRKRIP1 DLGAP5 RPS2 SMCHD1 YES1 PPP3R1 SET NAMPT CKAP5 WDR45B MIS18BP1 ZFR
RUSC2 PPP1R12A GATAD2B CANX DDX5 HSP90AB1 YWHAZ PCM1 ZFC3H1 NCOR1 SRPK2 BRWD3 RPL38 CSNK1A1 CCND2 RPS27A AVL9 PFDN2 TAF15 DENR CCT4 SCAF11 CTTNBP2NL RECQL CSDE1
